LJP007 A549 24H-mitoxantrone-10
Homo sapiens, Enrichr library LINCS L1000 Chem Pert

Set type: genes differentially expressed after treatment with a drug or compound
Resource: https://clue.io/

Up-regulated or higher (53):
- CXCR4 (C-X-C motif chemokine receptor 4)
- LYPD1 (LY6/PLAUR domain containing 1)
- NR4A2 (nuclear receptor subfamily 4 group A member 2)
- FOSB (FosB proto-oncogene, AP-1 transcription factor subunit)
- DKK3 (dickkopf Wnt signaling pathway inhibitor 3)
- PCK1 (phosphoenolpyruvate carboxykinase 1)
- H1-2 (H1.2 linker histone, cluster member)
- ACKR3 (atypical chemokine receptor 3)
- BTG3 (BTG anti-proliferation factor 3)
- ZMAT3 (zinc finger matrin-type 3)
- C21orf91 (chromosome 21 open reading frame 91)
- BTG2 (BTG anti-proliferation factor 2)
- IFITM1 (interferon induced transmembrane protein 1)
- RCAN1 (regulator of calcineurin 1)
- ATF3 (activating transcription factor 3)
- PTGER4 (prostaglandin E receptor 4)
- ZBED2 (zinc finger BED-type containing 2)
- CXCL11 (C-X-C motif chemokine ligand 11)
- FOS (Fos proto-oncogene, AP-1 transcription factor subunit)
- CES2 (carboxylesterase 2)
- CXCL10 (C-X-C motif chemokine ligand 10)
- GBP1 (guanylate binding protein 1)
- IER5 (immediate early response 5)
- SELENOP (selenoprotein P)
- MAFF (MAF bZIP transcription factor F)
- FOXO4 (forkhead box O4)
- TENT5A (terminal nucleotidyltransferase 5A)
- LAMP2 (lysosome associated membrane protein 2)
- TAP1 (transporter 1, ATP binding cassette subfamily B member)
- GPNMB (glycoprotein nmb)
- SERPINE1 (serpin family E member 1)
- BHLHE41 (basic helix-loop-helix family member e41)
- LOX (lysyl oxidase)
- MIR22HG (MIR22 host gene)
- NR4A3 (nuclear receptor subfamily 4 group A member 3)
- ZNF91 (zinc finger protein 91)
- CD9 (CD9 molecule)
- INPP1 (inositol polyphosphate-1-phosphatase)
- FST (follistatin)
- DUSP2 (dual specificity phosphatase 2)
- BMP2 (bone morphogenetic protein 2)
- GADD45A (growth arrest and DNA damage inducible alpha)
- PHLDA2 (pleckstrin homology like domain family A member 2)
- CDKN1A (cyclin dependent kinase inhibitor 1A)
- IGHM (immunoglobulin heavy constant mu)
- RGS16 (regulator of G protein signaling 16)
- DUSP6 (dual specificity phosphatase 6)
- CXADR (CXADR cell adhesion molecule)
- IL6R (interleukin 6 receptor)
- MMP12 (matrix metallopeptidase 12)
- SPARC (secreted protein acidic and cysteine rich)
- IGKV3-20 (immunoglobulin kappa variable 3-20)
- PEG3 (paternally expressed 3)

Down-regulated or lower (25):
- TMEM123 (transmembrane protein 123)
- AARS1 (alanyl-tRNA synthetase 1)
- PIK3R1 (phosphoinositide-3-kinase regulatory subunit 1)
- NR2F2 (nuclear receptor subfamily 2 group F member 2)
- GALNT7 (polypeptide N-acetylgalactosaminyltransferase 7)
- NTS (neurotensin)
- LTF (lactotransferrin)
- PRAME (PRAME nuclear receptor transcriptional regulator)
- SERPINA3 (serpin family A member 3)
- UCHL1 (ubiquitin C-terminal hydrolase L1)
- CIT (citron rho-interacting serine/threonine kinase)
- AKR1C2 (aldo-keto reductase family 1 member C2)
- SYT1 (synaptotagmin 1)
- NME4 (NME/NM23 nucleoside diphosphate kinase 4)
- TCN1 (transcobalamin 1)
- MLPH (melanophilin)
- IARS1 (isoleucyl-tRNA synthetase 1)
- AKR1C1 (aldo-keto reductase family 1 member C1)
- TSPYL5 (TSPY like 5)
- CXCL5 (C-X-C motif chemokine ligand 5)
- IGFBP4 (insulin like growth factor binding protein 4)
- LCN2 (lipocalin 2)
- SPTBN1 (spectrin beta, non-erythrocytic 1)
- AP2B1 (adaptor related protein complex 2 subunit beta 1)
- ALDH3A1 (aldehyde dehydrogenase 3 family member A1)
